Silenced gene: PSMA2
Species: Homo sapiens
Database: CM4AI KOLF21J CRISPRi Gene Perturbation Atlas, Harmonizome

Up-regulated genes (300):
ABHD6, ABI3BP, ABLIM2, ACMSD, ADAM20, ADRA1A, AGA, AHNAK, ALG10B, AMIGO2, ANKDD1A, AOAH, APBB3, ARC, ARHGAP15, ARHGAP18, ARL9, ARSB, ATOSB, ATP11C, ATP2A1, AXIN2, B3GALT9, BARX1, BCO2,
BEST4, BMF, BMI1, C17orf114, C19orf44, C19orf85, C1D, C1QTNF1, C22orf23, CAPN13, CAPN3, CCM2L, CCSAP, CCSER1, CD200R1L, CD276, CDC42SE2, CDKL4, CEP19, CHADL, CHMP1A, CHRNG, CHST13, CLCN2, CLDN23,
CLRN1, CLVS1, CMTM2, CMTM4, COL17A1, COLGALT2, COMMD8, CPLANE2, CRIPTO3, CST11, CTNNBIP1, CXCL1, CYB561A3, CYB5R1, CYP11A1, CYP1B1, DCAF4L1, DCDC1, DECR2, DENND6B, DIO1, DIPK2A, DKKL1, DLEC1, DNAH7,
DNAJB4, DNAJC27, DNAJC3, DPYD, DPYSL4, EBLN2, ECT2L, EEF1AKMT3, EGF, EHD2, EOMES, EVPL, FABP7, FADS6, FAM194C, FAM241A, FAM89A, FBN2, FBXL14, FHAD1, FHIP1A, FKBP1B, FLT4, FMO3, FRMD4A,
FRZB, G3BP2, GABRR2, GALNT13, GALNTL6, GARIN2, GJD2, GMPPA, GNMT, GOLGA6L10, GOLGA8A, GORASP1, GSTA4, GSTM3, GTF2IRD2, H2BC9, HGD, HLA-F, HOGA1, HPS6, HSD17B1, HSPA5, IFIT1, IGFL4, IL11,
IL2RB, INSL6, IQCN, ITGA3, ITGBL1, KAZALD1, KCNA3, KCND3, KCNIP3, KCTD14, KLC2, KLHL15, KLHL33, KRTCAP2, LCP1, LDLRAP1, LEKR1, LIG4, LIMCH1, LIX1, LLGL1, LOC112694756, LOC730098, LRRC27, LRRC3,
LRRC59, LRRFIP2, LSMEM2, LYPD3, MAN2B2, MAOA, MAP3K6, MAPKAPK5, MAS1, MEX3B, MPZ, MRE11, MRPL34, MUC17, MX1, MXRA5, MYO1H, NAPB, NEK6, NFIB, NGB, NIPSNAP3B, NKAIN4, NPIPA5, NPPB,
NUTM2E, OPLAH, OPRM1, OR2B6, ORAI3, OSTC, P2RY11, PACSIN3, PANK4, PCDH20, PCDHA11, PCDHGB1, PCDHGB7, PCGF1, PCYOX1L, PDK2, PDZK1, PHYHD1, PILRB, PITX1, PIWIL2, PLA2G2C, PLXDC1, PM20D1, PNLIPRP1,
PNMA8A, PP2D1, PPFIA4, PRMT5, PROP1, PRRG2, PTGES, PTGR3, RADIL, RADX, RARRES1, RASAL1, RASGEF1C, RBP4, REXO1, REXO5, RHOU, RNF152, RNF25, RNPEPL1, RPL6, RUMY2, S100A2, S1PR3, SAMD10,
SAXO5, SCG2, SCML1, SEPTIN1, SGCZ, SLC16A13, SLC22A13, SLC38A9, SLC5A12, SLC5A5, SLC6A3, SMAD9, SMYD3, SNAP91, SNX22, SOAT1, SP100, SPATA32, SPDYE12, SPDYE16, SPDYE2B, SRF, ST3GAL1, STAR, STARD5,
STEEP1, STON2, SUB1, SULT1A3, SUMO3, TAFA1, TBX22, TCAP, TCF7, TEKT3, TEX29, TGFB2, TGFBI, THAP8, TM4SF18, TM6SF2, TMEM107, TMEM169, TMEM171, TMEM222, TMEM61, TMPRSS5, TMSB15B, TMSB4X, TNNI1,
TP53I13, TRA2A, TRAM1, TRAPPC2B, TRIM50, TRIM52, TRIM54, TRIM68, TSPAN16, TSSK3, TULP2, UBE2Q2, UBXN8, VEGFC, VPS16, XG, ZBTB49, ZFAND2B, ZFP69B, ZNF213, ZNF285, ZNF513, ZNF527, ZNF671, ZNF853
